Organism: Homo sapiens
Source: Enrichr library LINCS L1000 Chem Pert
Set type: genes differentially expressed after treatment with a drug or compound
Resource: https://clue.io/

Up-regulated or higher (68):
- AKR1C2 (aldo-keto reductase family 1 member C2)
- ALDH3A2 (aldehyde dehydrogenase 3 family member A2)
- APBA1 (amyloid beta precursor protein binding family A member 1)
- AQP1 (aquaporin 1 (Colton blood group))
- ASF1A (anti-silencing function 1A histone chaperone)
- ATP1B1 (ATPase Na+/K+ transporting subunit beta 1)
- ATP6V0A1 (ATPase H+ transporting V0 subunit a1)
- BICD2 (BICD cargo adaptor 2)
- BNIP3 (BCL2 interacting protein 3)
- C1orf35 (chromosome 1 open reading frame 35)
- CAD (carbamoyl-phosphate synthetase 2, aspartate transcarbamylase, and dihydroorotase)
- CASP1 (caspase 1)
- CCNB1 (cyclin B1)
- CDH3 (cadherin 3)
- CDKN1B (cyclin dependent kinase inhibitor 1B)
- CEP76 (centrosomal protein 76)
- CLEC1B (C-type lectin domain family 1 member B)
- COL4A3 (collagen type IV alpha 3 chain)
- CREB1 (cAMP responsive element binding protein 1)
- CYLD (CYLD lysine 63 deubiquitinase)
- CYP51A1 (cytochrome P450 family 51 subfamily A member 1)
- DDX31 (DEAD-box helicase 31)
- DKFZP434A062 (uncharacterized LOC26102)
- DMWD (DM1 locus, WD repeat containing)
- DNMT1 (DNA methyltransferase 1)
- DTL (denticleless E3 ubiquitin protein ligase adapter)
- EPOR (erythropoietin receptor)
- GABPB1 (GA binding protein transcription factor subunit beta 1)
- GOLT1B (golgi transport 1B)
- HMOX1 (heme oxygenase 1)
- HNRNPR (heterogeneous nuclear ribonucleoprotein R)
- HSPG2 (heparan sulfate proteoglycan 2)
- HUS1 (HUS1 checkpoint clamp component)
- IL22RA1 (interleukin 22 receptor subunit alpha 1)
- INVS (inversin)
- IQCH (IQ motif containing H)
- IRF5 (interferon regulatory factor 5)
- KCND3 (potassium voltage-gated channel subfamily D member 3)
- KLHL26 (kelch like family member 26)
- LILRB3 (leukocyte immunoglobulin like receptor B3)
- LIN7A (lin-7 cell polarity scaffold A)
- LLPH (LLP homolog, long-term synaptic facilitation factor)
- MAB21L1 (mab-21 like 1)
- MOCS2 (molybdenum cofactor synthesis 2)
- MPP3 (MAGUK p55 scaffold protein 3)
- NCAPD2 (non-SMC condensin I complex subunit D2)
- NPAS2 (neuronal PAS domain protein 2)
- NQO2 (N-ribosyldihydronicotinamide:quinone dehydrogenase 2)
- NR0B2 (nuclear receptor subfamily 0 group B member 2)
- NR4A3 (nuclear receptor subfamily 4 group A member 3)
- NSUN6 (NOP2/Sun RNA methyltransferase 6)
- NTRK2 (neurotrophic receptor tyrosine kinase 2)
- NUP88 (nucleoporin 88)
- OAZ2 (ornithine decarboxylase antizyme 2)
- OGT (O-linked N-acetylglucosamine (GlcNAc) transferase)
- PGGT1B (protein geranylgeranyltransferase type I subunit beta)
- PRAMEF11 (PRAME family member 11)
- PRDM10 (PR/SET domain 10)
- PRDM16 (PR/SET domain 16)
- PTPRJ (protein tyrosine phosphatase receptor type J)
- RNF34 (ring finger protein 34)
- SFRP1 (secreted frizzled related protein 1)
- SLC5A6 (solute carrier family 5 member 6)
- SMC1A (structural maintenance of chromosomes 1A)
- SUB1 (SUB1 regulator of transcription)
- TAX1BP1 (Tax1 binding protein 1)
- YIF1B (Yip1 interacting factor homolog B, membrane trafficking protein)
- ZFAND5 (zinc finger AN1-type containing 5)

Down-regulated or lower (49):
- CAPRIN2 (caprin family member 2)
- OXCT1 (3-oxoacid CoA-transferase 1)
- BHLHE41 (basic helix-loop-helix family member e41)
- AQP1 (aquaporin 1 (Colton blood group))
- GABRA6 (gamma-aminobutyric acid type A receptor subunit alpha6)
- ARHGAP35 (Rho GTPase activating protein 35)
- RAB27A (RAB27A, member RAS oncogene family)
- FANCI (FA complementation group I)
- CDK6 (cyclin dependent kinase 6)
- CASQ2 (calsequestrin 2)
- ADGRB3 (adhesion G protein-coupled receptor B3)
- IL13RA1 (interleukin 13 receptor subunit alpha 1)
- LINC00588 (long independently transcribed non-coding RNA 588)
- BTBD7 (BTB domain containing 7)
- ASIC2 (acid sensing ion channel subunit 2)
- MBD2 (methyl-CpG binding domain protein 2)
- BAHD1 (bromo adjacent homology domain containing 1)
- PPAT (phosphoribosyl pyrophosphate amidotransferase)
- BABAM2 (BRISC and BRCA1 A complex member 2)
- MYLK (myosin light chain kinase)
- AP3S2 (adaptor related protein complex 3 subunit sigma 2)
- CNNM3 (cyclin and CBS domain divalent metal cation transport mediator 3)
- ATXN7L1 (ataxin 7 like 1)
- GATA3 (GATA binding protein 3)
- CALCOCO1 (calcium binding and coiled-coil domain 1)
- ATG3 (autophagy related 3)
- GNA11 (G protein subunit alpha 11)
- AKR1C1 (aldo-keto reductase family 1 member C1)
- ARPP19 (cAMP regulated phosphoprotein 19)
- LRRC15 (leucine rich repeat containing 15)
- HESX1 (HESX homeobox 1)
- BICC1 (BicC family RNA binding protein 1)
- WSB1 (WD repeat and SOCS box containing 1)
- HNRNPL (heterogeneous nuclear ribonucleoprotein L)
- CEP135 (centrosomal protein 135)
- RNH1 (ribonuclease/angiogenin inhibitor 1)
- IFNA2 (interferon alpha 2)
- PPIL2 (peptidylprolyl isomerase like 2)
- ASMT (acetylserotonin O-methyltransferase)
- CYP1A1 (cytochrome P450 family 1 subfamily A member 1)
- NCK2 (NCK adaptor protein 2)
- ATF4 (activating transcription factor 4)
- CAPRIN1 (cell cycle associated protein 1)
- EPS15 (epidermal growth factor receptor pathway substrate 15)
- CACNB2 (calcium voltage-gated channel auxiliary subunit beta 2)
- ATG12 (autophagy related 12)
- HEXIM1 (HEXIM P-TEFb complex subunit 1)
- DLK2 (delta like non-canonical Notch ligand 2)
- CPM (carboxypeptidase M)

Set: CPC010 HEPG2 6H-BRD-A32449311-10.0
